Silenced gene: MAGEF1
Species: Homo sapiens
Database: CM4AI KOLF21J CRISPRi Gene Perturbation Atlas, Harmonizome

Up-regulated genes (212):
TOGARAM1, OR52E4, KIF19, ITGA10, CD300LG, APEX1, OR10A3, DRD5, KAZALD1, OR5AN1, APOH, HSD17B7, LOC102724877, PRR29, LACTBL1, PDE6A, AKR7A3, INSRR, GIMAP5, LY6H, FOXP3, BLID, FNDC8, SHOX2, BEX1,
SERPINA11, MIOX, WFDC10A, GLP2R, ZNF571, CHCT1, F2, SPOCK2, SUPT20H, USP26, IZUMO3, PIP, PCDHGB5, GNG8, ALK, SMIM45, HTR1B, CCNO, CRH, TMEM273, CD274, KLK11, FRG2C, CARD6, XCL1,
SLC5A1, ABCC12, GP1BA, LAMB3, EDN3, XPO5, IL18R1, MUC22, SSTR3, ATG101, DLK2, NKX2-4, AKR1C8, DUSP29, GAST, TUSC3, CFAP99, DYNAP, DYDC1, ZNF296, ZNF618, NRN1, DSPP, HSD17B6, TECRL,
SLC41A3, C8G, CLEC14A, FBXO47, TAFA3, MZT1, SCNN1B, MYH11, MS4A13, ATR, FNDC11, IGSF23, SAG, CCDC87, PKDREJ, STEAP4, UBXN11, CIMIP2B, ATP5F1A, ZBTB47, AKAP12, FOSB, GBP4, FCGR1A, ZMYM6,
TLR8, TNFRSF14, KCNF1, DBI, PRKACG, MAGOH, KCNC2, SDR9C7, WNT7A, SEBOX, CYSLTR1, OR56B2, MEA1, C10orf53, HSPG2, SLC40A1, IL3, ERICH6, CLNK, MOGS, CFH, ITGB7, SLC45A2, ACR, CNRIP1,
MFAP5, SEPTIN14, SLC26A9, PCDHGA7, SDSL, SALL4, ITIH6, SERBP1, LAPTM4B, MEPE, ZNF80, ZMYND10, DQX1, PRPH, NOBOX, TMEM95, PVALEF, CNOT1, HACD1, DMBX1, RGCC, APOL3, SLC25A31, TAS2R40, LENG1,
ASAH2, RAI2, KCNJ4, IRAG2, GCOM1, OR52H1, DYTN, SP6, IFI27, DDX42, SCGB1A1, TUBA3D, C8orf90, CCL15, SLC23A3, CYP4A22, HAO2, TRIM17, HTR3E, CTSG, ABCC11, ORMDL3, SLC45A4, NDUFB10, CTSS,
TH, CCDC194, CTDSP1, GP1BB, TMPRSS13, PRAMEF12, GCNT3, ZMAT1, TRPV5, PCDHGC4, ASB17, ARFGEF2, LPA, CCDC116, PVRIG, TROAP, CLEC18B, IRGM, CCDC43, ZC3H11D, NOTUM, LRRC15, GM2A, TBL1X, ZP2,
ADGRE1, ACE2, EPPIN, SLC13A2, C4orf54, P2RX7, GOLGA8Q, PSG3, MCCD1, RIBC1, ITGAD, ASPN
